Set: CRCGN014_HEPG2_3H:P09
Species: Homo sapiens
Database: Harmonizome dataset Carcinogenome Chemical Perturbation Carcinogenicity Signatures
Description: cyclopentanone oxime 41.2 um perturbation at 3 h in HEPG2 (Carcinogenome)
Set type: small molecule perturbation
Association: gene-small molecule perturbation associations by differential expression of gene following small molecule perturbation
Measurement: gene expression by L1000 assay

Increased expression (23):
- ABCC5 (ATP binding cassette subfamily C member 5)
- ANO1 (anoctamin 1)
- C2CD2 (C2 calcium dependent domain containing 2)
- HERC6 (HECT and RLD domain containing E3 ubiquitin protein ligase family member 6)
- AMDHD2 (amidohydrolase domain containing 2)
- KIF14 (kinesin family member 14)
- IKBKE (inhibitor of nuclear factor kappa B kinase subunit epsilon)
- ADGRE5 (adhesion G protein-coupled receptor E5)
- CXCL2 (C-X-C motif chemokine ligand 2)
- PPARG (peroxisome proliferator activated receptor gamma)
- P4HTM (prolyl 4-hydroxylase, transmembrane)
- NOTCH1 (notch receptor 1)
- PLSCR1 (phospholipid scramblase 1)
- CHN1 (chimerin 1)
- NUP133 (nucleoporin 133)
- FIS1 (fission, mitochondrial 1)
- CEP57 (centrosomal protein 57)
- DIPK1A (divergent protein kinase domain 1A)
- SNAP25 (synaptosome associated protein 25)
- EZH2 (enhancer of zeste 2 polycomb repressive complex 2 subunit)
- JADE2 (jade family PHD finger 2)
- MAP7 (microtubule associated protein 7)
- IKZF1 (IKAROS family zinc finger 1)

Decreased expression (26):
- CCNB2 (cyclin B2)
- DNM1L (dynamin 1L)
- TLCD3A (TLC domain containing 3A)
- LDHD (lactate dehydrogenase D)
- DNAJC15 (DnaJ heat shock protein family (Hsp40) member C15)
- SLC7A5 (solute carrier family 7 member 5)
- ADI1 (acireductone dioxygenase 1)
- TLR4 (toll like receptor 4)
- EIF5 (eukaryotic translation initiation factor 5)
- CCNB1 (cyclin B1)
- WDR7 (WD repeat domain 7)
- GNAS (GNAS complex locus)
- SNX11 (sorting nexin 11)
- DCK (deoxycytidine kinase)
- HMOX1 (heme oxygenase 1)
- ZNF586 (zinc finger protein 586)
- NVL (nuclear VCP like)
- GUK1 (guanylate kinase 1)
- MTA1 (metastasis associated 1)
- UPK3B (uroplakin 3B)
- FABP5 (fatty acid binding protein 5)
- HMGCS1 (3-hydroxy-3-methylglutaryl-CoA synthase 1)
- ST6GALNAC2 (ST6 N-acetylgalactosaminide alpha-2,6-sialyltransferase 2)
- DERA (deoxyribose-phosphate aldolase)
- AVEN (apoptosis and caspase activation inhibitor)
- AHNAK2 (AHNAK nucleoprotein 2)
